# MCM6

Organism: Homo sapiens
Source: CM4AI KOLF21J CRISPRi Gene Perturbation Atlas, Harmonizome

Up-regulated genes (386):
OTP, CMTM1, MINDY1, CALR3, STYK1, DGKG, SRD5A1, RSAD2, FES, TRHR, ZNRF2, ACSL6, UAP1L1, S1PR1, HIBCH, E2F2, HSPA1L, NSRP1, CDK2, DLK1, FOXP3, MUC16, NKD1, C3orf49, NAV3,
ACSM3, ALLC, C8orf48, CHD5, KIAA0753, KIAA1614, ZNF554, WBP1, SYNPR, MMP26, RTBDN, ZNF383, CASR, COL12A1, ATP8B3, SHISAL1, LIMD1, BMP8B, SGMS2, PPIA, BPIFC, KIAA2013, NTSR1, FTCD, KPNA7,
CCN3, ARHGDIG, UBE2W, VPS26C, RSPH9, RTP1, FGF21, WDR37, SPON2, PTS, TICAM1, OR14A16, ANK2, MAP6D1, CARD10, GNMT, JMJD7, IL15RA, PLEK2, LEAP2, NXPH3, C4orf33, THEM5, RDH12, ADAMTS4,
GSTM2, MEIOB, SCUBE1, SLA2, MARCHF11, CDAN1, SPATA45, GALNTL6, ATP7B, PDE4B, IKZF3, ZPBP, ALKAL1, PDLIM1, MDM2, KLK10, ANKRD42, RBMX2, MINDY4B, AMPH, TPD52L2, FMN1, CIBAR1, CRYAB, KCNV2,
A2M, IRAG2, CHL1, RAB3A, KCNJ10, GPR12, ABCB6, TTC36, AIFM3, ZNF582, PRODH, ECD, GHRL, PRDM1, TEX38, KCNJ4, SCAMP4, AGER, CFAP52, LECT2, KLHDC8A, CFAP161, MYZAP, CCND1, THAP4,
TRIM68, ACTA2, MAP3K7, LRP10, ASAH2B, APBB3, SLC31A2, B3GNT3, SYT4, LMX1A, NAT2, IRF8, CCK, COL17A1, NHLH2, GLI2, NAP1L5, TINCR, COL11A2, ITGBL1, NISCH, CRB1, MYO15A, SPMIP1, RNF112,
LYPD3, REP15, HMCN2, SKIC2, SRCIN1, PLA2G4B, RAD18, TOM1L2, STYXL2, MROH6, ARHGEF35, PCSK1, LDB3, MRNIP, MYO1H, SPMAP1, F11, SOWAHC, PPFIBP2, TIGD2, AASS, INPP4B, FZD8, CFTR, RAMP3,
CD70, KCNJ2, FAM240C, MATCAP2, BTG2, FAM43A, THYN1, GADD45B, TAPBPL, ETV3L, LEKR1, SLCO2A1, ADGRD2, XG, MAU2, EHF, CDH9, KLF2, CDKL4, FUT9, ORC5, ARL13A, PRADC1, FZD1, NECTIN4,
ADAM21, RDH16, PARPBP, LCTL, CDH10, SPACA9, ABCC11, C16orf89, C16orf54, PLAT, NEURL2, MPIG6B, SMIM47, SLC15A5, UPP2, CTSC, FERMT3, GFY, PP2D1, KCNA1, LRRC1, SLC22A9, OTUB2, CCDC68, SPAG8,
DNAJB7, IQCC, H6PD, NUDT17, LRG1, CNMD, MS4A13, ABCC12, BEST2, FOXI3, TRIB3, ESRRB, ZBTB10, TSPEAR, SLC22A13, LPIN3, SERPINI2, CPLX1, VSTM4, ANKRD33, SYNDIG1L, MAGI2, SH2D5, SLCO2B1, COL6A2,
MID1, CAMK1, NDRG2, PLEKHN1, CXCR4, ETV5, SCTR, HLA-DOB, RBM5, ZNF233, HS1BP3, PDE7B, FRS3, SHROOM4, LPAR3, CD52, ARRDC2, PIGV, EMILIN1, FAM20C, PPP1R12A, CDHR1, SYDE1, ZNF79, WDR31,
CD300LF, NAT1, EDDM13, ADGRD1, MARCOL, CCDC177, CAMK1G, GRIN1, MUC19, MYB, MCF2, BTBD9, RNF146, SLC39A4, HSPA14, GBX1, DRC3, ZNF563, CPO, RBM18, HSPB6, KCNK9, CD55, TXNDC17, LONRF3,
CPZ, FRK, PRR16, SIRT1, NBPF20, PRR15L, ENPP4, OR2A14, MARCHF10, LNX1, RAP1GAP, IMPA1, BCAS1, ARL16, HSPB9, TTBK1, PAPPA2, SPDYA, MYL3, PDGFB, KCNJ12, SERPIND1, MYO1G, DMRTC2, PROC,
CNKSR1, LGSN, BTN3A1, PDS5B, DIO1, PIERCE2, POM121L2, CACNA1G, SRSF6, BHMT, NLRP2, PNMA8C, LTC4S, GTSF1, EPPIN, ASMT, COL8A2, OVCH1, TMEM215, TLR5, MFSD12, CDX4, OR13A1, KCNK7, SHISAL2A,
ZNF70, IPO11, FBXO24, LSMEM1, CYP51A1, HCRTR2, ALDOC, CCR8, HPSE, OTUD1, FAM47E, C17orf113, SPTBN5, PHYHIPL, CAPN14, ERVH48-1, TACC3, FAM13C, AMIGO2, CCDC13, EPAS1, GDF3, ANGPT1, MTCL1, SAMD10,
TUBA4B, BLNK, CRK, IL6R, SLC16A11, HYAL3, FRMPD1, XKRX, RASL10A, FKBP6, ZBTB7B
